Organism: Homo sapiens
Source: Harmonizome dataset Carcinogenome Chemical Perturbation Carcinogenicity Signatures
Set type: small molecule perturbation
Association: gene-small molecule perturbation associations by differential expression of gene following small molecule perturbation
Measurement: gene expression by L1000 assay

Increased expression (19):
PRR15L, E2F2, ADRB2, PPARG, INPP4B, MAMLD1, CCL2, HEBP1, SOCS2, CCNF, YTHDF1, HLA-DRA, BPHL, DCUN1D4, NOSIP, TIMM17B, SUPV3L1, DDX10, FOS

Decreased expression (21):
ZNF586, CHMP4B, VAT1, LDHD, PSMD2, DERA, SCAND1, ALDH1A1, CDC25B, HSPA8, ZNF304, FBXL12, ST6GALNAC2, ZNF551, BMP4, ZNF587B, NLRP4, AP2M1, ZNF813, ZNF134, ZNF84

Gene list: CRCGN008_HEPG2_24H:D16
o-nitrosotoluene 5.1 um perturbation at 24 h in HEPG2 (Carcinogenome)
